Organism: Homo sapiens
Source: Harmonizome dataset Tahoe Therapeutics Tahoe 100M Perturbation Atlas
Set type: drug perturbation
Association: gene-drug perturbation associations by differential expression of gene following drug perturbation
Measurement: gene expression by RNA-seq

Increased expression (100):
- RPS16 (ribosomal protein S16)
- SMAD3 (SMAD family member 3)
- LOC112694756 (uncharaterized LOC112694756)
- SAMD4B (sterile alpha motif domain containing 4B)
- RPLP0 (ribosomal protein lateral stalk subunit P0)
- VIM (vimentin)
- EEF2 (eukaryotic translation elongation factor 2)
- SUPT5H (SPT5 homolog, DSIF elongation factor subunit)
- ACTG1 (actin gamma 1)
- MYH9 (myosin heavy chain 9)
- MED29 (mediator complex subunit 29)
- SRRM2 (serine/arginine repetitive matrix 2)
- NONO (non-POU domain containing octamer binding)
- YBX1 (Y-box binding protein 1)
- HSPA9 (heat shock protein family A (Hsp70) member 9)
- SEMA4B (semaphorin 4B)
- CD59 (CD59 molecule (CD59 blood group))
- EIF1 (eukaryotic translation initiation factor 1)
- SEPTIN9 (septin 9)
- RPS3 (ribosomal protein S3)
- TBC1D8 (TBC1 domain family member 8)
- STEAP3 (STEAP3 metalloreductase)
- HSPA8 (heat shock protein family A (Hsp70) member 8)
- HNRNPA1 (heterogeneous nuclear ribonucleoprotein A1)
- NCOR2 (nuclear receptor corepressor 2)
- RPS12 (ribosomal protein S12)
- PLOD2 (procollagen-lysine,2-oxoglutarate 5-dioxygenase 2)
- PAF1 (PAF1 component of Paf1/RNA polymerase II complex)
- ASPH (aspartate beta-hydroxylase)
- MTHFD2 (methylenetetrahydrofolate dehydrogenase (NADP+ dependent) 2, methenyltetrahydrofolate cyclohydrolase)
- RPL37 (ribosomal protein L37)
- ANXA2 (annexin A2)
- AHNAK2 (AHNAK nucleoprotein 2)
- RPL27A (ribosomal protein L27a)
- RPL37A (ribosomal protein L37a)
- PABPC1 (poly(A) binding protein cytoplasmic 1)
- PTP4A2 (protein tyrosine phosphatase 4A2)
- APP (amyloid beta precursor protein)
- SET (SET nuclear proto-oncogene)
- NAP1L1 (nucleosome assembly protein 1 like 1)
- MT2A (metallothionein 2A)
- ARRDC3 (arrestin domain containing 3)
- AFAP1 (actin filament associated protein 1)
- HNRNPA2B1 (heterogeneous nuclear ribonucleoprotein A2/B1)
- RERE (arginine-glutamic acid dipeptide repeats)
- B2M (beta-2-microglobulin)
- ARID1A (AT-rich interaction domain 1A)
- TAF15 (TATA-box binding protein associated factor 15)
- TMSB4X (thymosin beta 4 X-linked)
- ANKRD11 (ankyrin repeat domain 11)
- SERPINE1 (serpin family E member 1)
- RACK1 (receptor for activated C kinase 1)
- RPL3 (ribosomal protein L3)
- RPS25 (ribosomal protein S25)
- RPL11 (ribosomal protein L11)
- KPNB1 (karyopherin subunit beta 1)
- RPL35A (ribosomal protein L35a)
- ITGA3 (integrin subunit alpha 3)
- CPNE1 (copine 1)
- RPS17 (ribosomal protein S17)
- SFTPA2 (surfactant protein A2)
- LDHA (lactate dehydrogenase A)
- PITPNC1 (phosphatidylinositol transfer protein cytoplasmic 1)
- FNDC3B (fibronectin type III domain containing 3B)
- SQSTM1 (sequestosome 1)
- RUNX1 (RUNX family transcription factor 1)
- PTK2 (protein tyrosine kinase 2)
- HIVEP2 (HIVEP zinc finger 2)
- CACNG8 (calcium voltage-gated channel auxiliary subunit gamma 8)
- HNRNPH1 (heterogeneous nuclear ribonucleoprotein H1)
- CLTA (clathrin light chain A)
- RPL7 (ribosomal protein L7)
- RPS8 (ribosomal protein S8)
- CD55 (CD55 molecule (Cromer blood group))
- RPL30 (ribosomal protein L30)
- KRT8 (keratin 8)
- ADM (adrenomedullin)
- SATB2 (SATB homeobox 2)
- RPL26 (ribosomal protein L26)
- ANGPTL4 (angiopoietin like 4)
- EXOC6B (exocyst complex component 6B)
- TNIP1 (TNFAIP3 interacting protein 1)
- CTBP2 (C-terminal binding protein 2)
- EEF1G (eukaryotic translation elongation factor 1 gamma)
- EIF3K (eukaryotic translation initiation factor 3 subunit K)
- SMYD3 (SET and MYND domain containing 3)
- DDIT4 (DNA damage inducible transcript 4)
- TPT1 (tumor protein, translationally-controlled 1)
- FAT1 (FAT atypical cadherin 1)
- FBXO17 (F-box protein 17)
- RAB6A (RAB6A, member RAS oncogene family)
- RPL36A (ribosomal protein L36a)
- DSCAM (DS cell adhesion molecule)
- ITGAV (integrin subunit alpha V)
- RNASE12 (ribonuclease A family member 12 (inactive))
- CRIM1 (cysteine rich transmembrane BMP regulator 1)
- RPS24 (ribosomal protein S24)
- MAP3K10 (mitogen-activated protein kinase kinase kinase 10)
- SSH1 (slingshot protein phosphatase 1)
- P4HA1 (prolyl 4-hydroxylase subunit alpha 1)

Decreased expression (100):
AHNAK AKAP12 VCL HSPA5 HSP90B1 ERRFI1 TM4SF1 DST TANC2 THSD4 SLC35F3 HSPG2 SBF2 HMGA2 SPAG9 ZCCHC7 MYOF ZFP36 AP2B1 MCTP1 SCD SLC4A7 DIAPH2 ATG7 TAS2R14
MAP4 CDK13 RASAL2 H1-0 LRPPRC VMP1 FMNL2 ZEB1 TMEM123 ITGB1 EXT1 CAPZB MCL1 PDIA3 HIVEP3 NHSL1 NF1 ICAM1 CARD18 SDK1 EIF3A EGR1 ERO1A KCNQ5 ANKHD1
ATP2A2 HMGA1 ZNF407 EGFR NEK10 RBM25 CCND1 SEPTIN7 ASCC3 NABP1 PHLDA1 SRGAP1 ZNF207 ITGA2 MBD5 MACF1 EHBP1 IBTK CANX WASF2 RDX TPM1 SUPT3H GOLGB1 PRG2
ECT2 HSP90AB1 DNAH5 EIF4G2 RSU1 ARHGAP32 UACA ARCN1 HSPD1 MTHFD1L BMAL2 MSRB3 ANKRD12 GNL3L ST3GAL3 MYBL1 RAB7A ZNF217 TFPI ITPR2 CD44 SMURF2 PDE10A FAF1 UBE3A

Gene set: Riluzole hydrochloride_PANC-1
Riluzole hydrochloride perturbation in PANC-1 cell line (Tahoe Therapeutics)
